Organism: Homo sapiens
Source: Enrichr library LINCS L1000 Chem Pert
Set type: genes differentially expressed after treatment with a drug or compound
Resource: https://clue.io/

Up-regulated or higher (121):
TFPI, SELENOP, CALCOCO1, MARCKSL1, MUC5AC, JUP, RSL1D1, ADIRF, SPINT2, TRIM29, AKR1C1, MINDY1, WDR45, WIPI1, SIDT2, NBR1, EIF4B, KLHL24, GALNT7, RSRP1, QPCT, WDTC1, CCL18, CHL1, F13A1,
IGBP1, HLA-DRB1, CPD, NPIPA1, NNMT, RARRES1, DHRS2, ELF1, RBFOX2, TRAK1, FOLR2, CD74, SNX1, ALDH6A1, CD163, AKR1C2, LGALS3, TNFAIP2, CYP4B1, SOX4, GPX3, MAGEA6, MXD4, HBP1, H2AC6,
TSPAN4, S100P, LZTFL1, H2BC5, MAGEA3, SYT1, DDX17, DAPK1, TPP1, NOP53, SMPDL3A, EIF1AY, AGR2, FOXO4, GAB2, KLF6, RPL31, LETMD1, TXNIP, ABCA1, SCNN1A, SNHG32, AHR, TOB2, FLRT3,
KRT7, LXN, DNAJC12, TCTA, LTBP3, SLC25A6, FN1, HLA-DPA1, BCL3, SPP1, HLA-DRA, CTSF, SPAG9, STAB1, ATP5MC2, POLD4, GLUL, ORAI3, CAPN1, SH3YL1, CD59, ZNF91, EIF3D, SERINC3, CTSC,
CFD, PDZK1IP1, GALC, IGF1R, SAT1, PTPRM, TUG1, GAA, TSC22D3, FOLR1, ASMTL, RAB31, CTSB, KYNU, RGL2, AKR1C3, MAOA, POLR1D, VAT1, ABCG1, BCAS3

Down-regulated or lower (111):
- ACAT2 (acetyl-CoA acetyltransferase 2)
- ADM (adrenomedullin)
- ARL4C (ARF like GTPase 4C)
- ASF1B (anti-silencing function 1B histone chaperone)
- ATAD2 (ATPase family AAA domain containing 2)
- BUB1B (BUB1 mitotic checkpoint serine/threonine kinase B)
- CA2 (carbonic anhydrase 2)
- CCL2 (C-C motif chemokine ligand 2)
- CCNA2 (cyclin A2)
- CCND1 (cyclin D1)
- CCNE2 (cyclin E2)
- CD24 (CD24 molecule)
- CDC25A (cell division cycle 25A)
- CDC6 (cell division cycle 6)
- CDC7 (cell division cycle 7)
- CDK2 (cyclin dependent kinase 2)
- CNN3 (calponin 3)
- CSRP2 (cysteine and glycine rich protein 2)
- CTPS1 (CTP synthase 1)
- DNMT1 (DNA methyltransferase 1)
- DTL (denticleless E3 ubiquitin protein ligase adapter)
- EFEMP1 (EGF-like fibulin extracellular matrix protein 1)
- EIF5A (eukaryotic translation initiation factor 5A)
- ENO1 (enolase 1)
- EREG (epiregulin)
- EZH2 (enhancer of zeste 2 polycomb repressive complex 2 subunit)
- FABP1 (fatty acid binding protein 1)
- FANCI (FA complementation group I)
- FEN1 (flap structure-specific endonuclease 1)
- FGFR3 (fibroblast growth factor receptor 3)
- FOSL1 (FOS like 1, AP-1 transcription factor subunit)
- GAL (galanin and GMAP prepropeptide)
- GATA2 (GATA binding protein 2)
- GINS1 (GINS complex subunit 1)
- GINS2 (GINS complex subunit 2)
- GMNN (geminin DNA replication inhibitor)
- GPER1 (G protein-coupled estrogen receptor 1)
- GPRC5A (G protein-coupled receptor class C group 5 member A)
- GREM1 (gremlin 1, DAN family BMP antagonist)
- HAT1 (histone acetyltransferase 1)
- HDAC9 (histone deacetylase 9)
- HNRNPAB (heterogeneous nuclear ribonucleoprotein A/B)
- IER3 (immediate early response 3)
- IGFBP3 (insulin like growth factor binding protein 3)
- IGFBP5 (insulin like growth factor binding protein 5)
- IL6 (interleukin 6)
- KIF14 (kinesin family member 14)
- LMNB1 (lamin B1)
- LTF (lactotransferrin)
- MAD2L1 (mitotic arrest deficient 2 like 1)
- MCM10 (minichromosome maintenance 10 replication initiation factor)
- MCM2 (minichromosome maintenance complex component 2)
- MCM3 (minichromosome maintenance complex component 3)
- MCM4 (minichromosome maintenance complex component 4)
- MCM5 (minichromosome maintenance complex component 5)
- MCM6 (minichromosome maintenance complex component 6)
- MELK (maternal embryonic leucine zipper kinase)
- MMP12 (matrix metallopeptidase 12)
- MOXD1 (monooxygenase DBH like 1)
- MYBL1 (MYB proto-oncogene like 1)
- MYBL2 (MYB proto-oncogene like 2)
- NELL2 (neural EGFL like 2)
- NIBAN1 (niban apoptosis regulator 1)
- NOLC1 (nucleolar and coiled-body phosphoprotein 1)
- OIP5 (Opa interacting protein 5)
- OLFM4 (olfactomedin 4)
- ORC1 (origin recognition complex subunit 1)
- ORC6 (origin recognition complex subunit 6)
- P3H2 (prolyl 3-hydroxylase 2)
- PBK (PDZ binding kinase)
- PCNA (proliferating cell nuclear antigen)
- PFKFB3 (6-phosphofructo-2-kinase/fructose-2,6-biphosphatase 3)
- PGAM1 (phosphoglycerate mutase 1)
- POLE2 (DNA polymerase epsilon 2, accessory subunit)
- PPIF (peptidylprolyl isomerase F)
- PRKDC (protein kinase, DNA-activated, catalytic subunit)
- PSAT1 (phosphoserine aminotransferase 1)
- PSPH (phosphoserine phosphatase)
- PUS7 (pseudouridine synthase 7)
- RAD51 (RAD51 recombinase)
- RAD51AP1 (RAD51 associated protein 1)
- RFC2 (replication factor C subunit 2)
- RGS2 (regulator of G protein signaling 2)
- RRM2 (ribonucleotide reductase regulatory subunit M2)
- RTN1 (reticulon 1)
- SDC1 (syndecan 1)
- SERPINE2 (serpin family E member 2)
- SFRP1 (secreted frizzled related protein 1)
- SHCBP1 (SHC binding and spindle associated 1)
- SKP2 (S-phase kinase associated protein 2)
- SLC16A1 (solute carrier family 16 member 1)
- SLC39A14 (solute carrier family 39 member 14)
- SPC25 (SPC25 component of NDC80 kinetochore complex)
- TFRC (transferrin receptor)
- THBS1 (thrombospondin 1)
- TIMELESS (timeless circadian regulator)
- TIPIN (TIMELESS interacting protein)
- TK1 (thymidine kinase 1)
- TMEM45A (transmembrane protein 45A)
- TMPO (thymopoietin)
- TMX1 (thioredoxin related transmembrane protein 1)
- TPSAB1 (tryptase alpha/beta 1)
- TRIB3 (tribbles pseudokinase 3)
- TRIM2 (tripartite motif containing 2)
- TRIP13 (thyroid hormone receptor interactor 13)
- TUBB6 (tubulin beta 6 class V)
- TYMS (thymidylate synthetase)
- UCHL5 (ubiquitin C-terminal hydrolase L5)
- USP1 (ubiquitin specific peptidase 1)
- WARS1 (tryptophanyl-tRNA synthetase 1)
- ZWINT (ZW10 interacting kinetochore protein)

Gene list: LJP006 HCC515 24H-GSK-2126458-0.12
